CerIVastatin-7 mg/kg in Corn Oil-Rat-Kidney-1d
Rattus norvegicus, Enrichr library DrugMatrix

Set type: genes differentially expressed in rat or human cells and tissues after a compound
Resource: https://ntp.niehs.nih.gov/drugmatrix/

Up-regulated or higher (268):
Nup214 Sertad2 Glyatl2 Ube2g1 P4ha1 Slc4a1 Sult2a2 Dst Dapk1 Pecr Fst Usp2 Fyttd1 Rhoa Gapvd1 Wdfy1 Serpini2 Klf4 Enpp1 Ghdc Stx7 Mag Slc4a4 Cpne3 Tacr1 Abi1
Agtrap Mycbp2 Ppp3ca Eif3a Capn15 Mmp2 Paics Gpatch8 Klf6 Med1 Abcc4 Abcb10 Usf2 Papola Ybx1 Cxxc5 Rpp25l Sppl2a Ddx24 Txnip Top1 Hip1 Kcna2 Psma4 Myo9b
Klf9 Rnf166 S100b Chst10 Nt5e Cideb Mef2a Cavin1 Pdlim5 Rpp14 Dus1l Srrm2 Galm Dao Smndc1 Slc38a3 Tceal9 Atp5f1a Hadh Msl2 Acsl1 Trio Zfp36l1 Arhgef12 Isg20l1
Pgap2 Abcc1 Prph Rbms3 Mrpl43 Rnls Nptxr Slc25a30 LOC690109 Mapre1 Msi2 Bend5 Lamp1 Uty Glul Pcmtd2 Cblb Hrg Faap24 Pabir1 Rcor1 Cul5 Pum1 Dcn Oxr1
Ube2b Zdhhc20 Sc5d Stat3 Myo9a Ppp4r3a Bckdhb Banf1 Cd47 Znrf1 Hand1 Ddx6 Dgkg Clic2 Copz1 Asxl1 Dusp2 Igfbp5 Pxmp4 Cyp51 Sars1 Ctsh Hectd1 Magt1 Hspa5
Hmga2 Bach1 Mtdh Casr Cdc42 Asic3 Cpd Wbp1l Camk2n1 Cldnd1 Trappc5 Ttc9c Gpr21 Erg Rab8b Qki Slc7a12 Ctsl Mxd4 Maf Tmem252 Ndufb11 Tsc22d4 Park7 Ppp1r1a
Atp2b1 Rabl6 Cisd2 Alpk3 Nr2f2 Fam120a Adipor2 Add3 Ak3 Cbx6 LOC103690178 Ahdc1 Ints13 Fth1 Mterf4 Nlgn2 Plpp3 Adap2 Tsc22d2 Prlr Tob2 Rrp7a Csad Palm2akap2 Anp32a
Lrp6 Rai14 Cyb5a Sert1 Xylb Eps8 Gsta2 Spon1 Wdr37 Clp1 Baat Tcf4 Kmt5a Tmed7 Thada Ccnt2 Gldc LOC682217 Csde1 Secisbp2l Popdc2 Hao2 Mrpl45 Vdr Prelid1
Scn4a Id4 Zbtb7a Pts Creg1 Mtmr9 Desi2 Inhbe Atp6v1a Rfc5 Adora3 Irf2bpl Camk2g Bmpr1a Etv5 Cdk19 Zcchc7 Zfp462 Rbsn Itm2c Stt3b Tnf Slc17a5 Espn Alcam
Rab11b Cdc50a Cdkn1c Lman1 F5 Tmed9 Mpp1 Mgat3 Pkd2 Bcr Vps51 Enpep Prkaa2 Tsn Ube2r2 Map3k12 Brd2 Mrpl18 Ptprj Glod5 Tor1aip1 Akr1b1 Acp2 Ednrb Gda
Mrps5 Ddc Dnajc3 Jmjd1c Bmpr2 Foxa3 Pld2 Galnt2 Utp3 Lamp2 Mgll Syt17 Nfib Dyrk2 Rpl6 Ccdc86 Pdia3

Down-regulated or lower (332):
Ndufb10, Cmbl, Gclc, Calm2, Emc2, Sft2d2, Fn3k, Slc25a3, Odc1, Atp1b1, Anxa1, Mpc1, Acadl, Pfdn1, Hnmt, Fbln5, Pyroxd2, Calm3, Tspan3, Srsf5, Copb2, Fmo1, Btbd1, Hbs1l, Scoc,
C5h1orf210, Tmem176a, Lrp2, H1f0, Herpud1, Gstp1, Txn1, Eif4a1, Rps15, Cuta, Rab11a, Cxcl12, Acy1, Acss2, Dpp7, Gsta3, Rps3a, Slc19a1, Mgp, Hsbp1, Atp5pb, Cryab, Mbd3, LOC685548, Eif4g2,
Pccb, Atp5po, Ttc1, Tomm22, Ldha, Slc16a1, Sptbn1, Dcxr, Tbce, Grhpr, Thnsl2, Btf3, Psmb7, Nherf1, Ldhb, Rnaset2, Rpsa, Ephx2, Cndp1, Dusp11, Dusp7, Rmnd5a, Cox19, Tuba1b, Hadhb,
Pnp, Tfrc, Rps20, Rnf5, Entpd4, Hipk1, Rps6, Mrps33, Slc22a18, Retsat, Bsg, Akr1a1, Cox5a, Sgta, Cotl1, Hcfc1r1, Nudt16l1, Galnt11, Atp6v0e2, Abhd17c, Selenof, Cmpk1, Snw1, Cycs, Mrps35,
Cltc, Skap2, Aif1, Mcee, Lamtor1, Atp5f1d, Ldhal1, Mrps12, Rarres2, Tubb4b, Ppp1cc, Nme2, Vps29, Cisd1, Taldo1, Cstb, Slc3a1, Cox7b, Trappc1, Tln1, Mdh2, Mrpl17, Slc37a4, Comt, Nap1l4,
Samm50, Dusp3, Mrps25, Dek, Sar1b, RGD1561181, Dio1, Cela1, Larp4b, Ethe1, Anapc5, Psat1, Mesd, Glmp, Gpx3, Pitpnb, Adi1, Eef2, Anpep, Itpa, Acaa2, Tagln2, Pfdn5, Rnasek, Msrb1,
Stmp1, Ndufb8, Khk, Maf1, Slc22a2, Oxa1l, Nedd4, Col4a1, Haao, Prdx1, Psmb3, Myh9, Rps19, Tprg1l, Rheb, Zfand6, Ctbp1, Pck1, Gc, Rraga, Crym, Cib1, Dnpep, Psma1, Phb2,
Kgd4, Tram1, Pgam1, Smim7, Acadm, Kiaa1191, Nnt, Rnf10, Rpl29, Erp29, Plbd2, Col4a5, Pold4, Ahcy, Wbp2, Rpl23, Ivns1abp, Rps8, Wfdc2, Slc22a1, Ywhah, Tbca, Gamt, Ppp1cb, Ndufa5,
Micos10, P4hb, Slc25a45, Nlrp6, Npc2, Acsm2, Nit2, Mrps16, Pnpla2, Tff3, RGD1564906, Pgk1, Eef1b2, Rab17, Nat8f3, Eci3, Atrnl1, Hspa8, Wdr83os, Atp6ap2, Higd2a, Psph, Rbbp7, Nedd8, Marchf6,
Anxa5, Crtap, Cnppd1, Selenop, Tgm2, Iah1, Vdac2, Atp5mc2, Tst, Sod1, Hsd11b2, Sparc, Trappc13, Coa5, Umod, Pah, Abhd14b, Lrpap1, Cox7a2l, Copg1, Sdcbp, Hmgn1, Nit1, Esd, Bkgd,
Cryz, Sdhb, Rbm39, Ndufs7, Rbpms2, Mrfap1, Epcam, Dpp4, Tarbp2, Gatm, Ctdsp1, Krt7, Cyp4a8, Rps11, Pbld1, Dram2, Pkig, Tsc22d1, Rpl12, Prdx2, Tmem14c, Hpn, Ndufa3, Tmlhe, Pnrc2,
Trim28, Idh3g, Calb1, Stmn1, Plac8, Tpcn1, Acox1, Cd63, Fbp1, Defb1, Smpd1, Snx3, Ltbp4, Ugdh, Serp1, Cltrn, Sumo3, Rack1, Cd74, Bola3, Ssna1, C18h18orf32, Uqcrc2, Ndufb5, Hspe1,
Aadat, Sub1, Cops9, Etnk1, Grpel1, Fxyd2, Csrp1, Clk4, Abca2, Btbd2, Nrep, Atp5mc3, Gnb1, Rpl10, Ap2m1, Rin2, Atp5mc1, Selenbp1, Yipf5, Furin, Rab29, Col6a3, Mif, Fuom, Mrps23,
Degs1, Copa, Tardbp, Serf2, Wdr13, Ndrg1, G6pc1
